Organism: Homo sapiens
Source: Enrichr library LINCS L1000 Chem Pert Consensus Sigs
Set type: genes differentially expressed after treatment with a drug or compound
Resource: https://maayanlab.cloud/sigcom-lincs/#/Download

Up-regulated or higher (248):
COL4A5, DCP2, MALT1, LONP2, CDC20, RCAN1, GRB7, CERK, IL1RAP, NTRK2, FBN2, JMJD6, RNF128, C3, HMG20B, STC1, TRIM29, BIK, MAGEA1, CRABP2, MAN1A1, SLC2A1, CSTA, CHGB, RARRES1,
STXBP6, GINS2, TIMP3, MID1IP1, TBC1D16, TCN1, LAMC2, MX1, NCK1, CAPN3, TLE5, UBQLN2, LOXL1, COL1A1, PLEKHB1, ABCB1, SRPX, MAGEA6, GMDS, ECM1, ASPH, FEM1C, PIP, PLP1, NDRG2,
ARMCX3, BHLHE41, BCL2A1, AZGP1, FBLN1, TLR2, SLPI, ACTA2, SEC16A, GRWD1, GABRP, S100B, MKI67, PIK3R1, AQP3, TNC, PCNA, EGR1, ACSL1, ST3GAL6, LGALS3BP, CPD, SERPINA1, TMEM45A, MXRA7,
COG7, APOD, SLC5A6, CCL2, FN1, MREG, CEACAM1, ELANE, SLC2A3, TMEM131L, TENT5A, TP63, PROS1, CCL20, CD99, COX7B, TUBB, OLFM4, GRIA2, ATP6V0E2, KRT5, KCNS3, SFRP1, SCGB1D2, LPP,
CTSH, PPP1R16B, SCD, TUBB3, SERPINA5, MXRA5, CBLB, GPI, ABHD2, CD74, SLC24A3, FABP4, CYP4B1, GNA11, CRISPLD2, NACC2, THBS2, MKNK2, EBP, CYB561, MAF, LYST, KAT6B, GSR, COL1A2,
SLCO2B1, PRAME, SORL1, MCAM, HIP1R, ICAM1, FASN, CFB, CITED1, CLEC11A, SLC35D1, ARAP2, TRIB2, ADH1B, GOLGA8A, LUM, EIF1AY, GPNMB, ST6GAL1, MME, NPEPL1, SORBS1, JAG1, TGM2, GPM6B,
MFSD12, SCGB2A1, CRYBG1, CLDN1, PSMD2, HDAC4, MITF, PRPF8, BCR, MAGEA3, DDX3Y, KRT17, SCGB2A2, SYBU, ALB, KRT14, TNFSF10, SEMA3C, IPO13, KDM5D, XCL1, TNFRSF21, RPS4Y1, GPC4, MLXIP,
TSPYL2, NEFH, AUTS2, VTN, COG2, NR2F2, GAS1, A2M, ROBO1, TGFBR3, TGFB1I1, PLAT, TBL1X, CYFIP2, DLK1, SPRR3, INSM1, RAI2, DTX4, SERPINB4, TUBB2A, PKM, ETFB, MMP7, ISG20L2,
ESR1, SLC39A6, RGCC, MAGEA12, FRMD4B, INPP5A, CYP4F3, TGFBI, NELL2, GLG1, SCUBE2, LTF, LAMB1, ERO1A, NR4A2, SLC19A2, CRISP3, GABRE, KRT19, CADPS2, LPAR6, SERPINF1, RGS10, MS4A3, MATN2,
ZYX, SEMA5A, MEIS2, SERPINA3, TLN1, HOXC6, ITGB4, TTC3, SYT1, AKR1C2, CXADR, APOH, PERP, KYNU, ASPN, PSCA, FGFR2, MMP13, PFKFB3, ALOX5AP, REL, COL6A2, TXNDC9

Down-regulated or lower (239):
ABCC4, ACADM, ACAT2, ACLY, ADGRE1, ADGRG6, AHNAK, AKR7A3, ALDH2, ALDH3A2, ANXA6, AOC1, APOLD1, APPBP2, AQP4, ARFIP1, ARHGEF9, ARL4C, ARL8B, ASCL1, ATG3, ATP6V1A, ATP6V1D, BANK1, BASP1,
BDNF, BEX1, BMI1, BMP6, CAP2, CAPG, CARHSP1, CAVIN2, CCNG2, CDC25B, CDKN1A, CELF2, CHI3L1, CHRNA1, CHST2, CKM, CLCA1, CNN3, COL9A2, COL9A3, COMMD3, CPVL, CRCT1, CSF2RB, CWH43,
CXCL2, CXCL3, DAPK1, DDIT4, DEPP1, DFFA, DHTKD1, DIO1, DIO2, DLC1, DNAJA3, DNAJC7, DPEP2, DPYD, DSG1, DUSP1, EIF2S1, EIF5A, ELK3, EMP3, ENO1, ENO3, EPHB2, ERBIN, EREG,
EXOSC4, F2RL1, FAM171A1, FAM216A, FKBP11, FLG, FNBP1, FST, FUCA1, FUT8, FXYD2, GAL, GGT1, GJA1, GLO1, GNG11, GPAA1, GPR37, GPX3, GRAMD1C, GSTM3, GSTZ1, HACD1, HEXB, HLA-DOB,
HMGB2, HMGN4, HMOX1, HSD17B6, HSD17B8, HSPB8, ICAM2, IFI30, IFT57, IGFBP1, IGFBP4, IL13RA2, IL2RG, IL32, IMPA2, ING2, JAM2, JCHAIN, KCNN4, KIT, KLF10, KLF4, KLHDC8A, KLK5, KLK7,
KRT81, LAPTM4B, LDHB, LGALS1, LGALS4, LMO3, LRRC17, MAB21L2, MAN1A2, MAP3K7CL, MB, MCL1, MDFIC, ME1, MICU2, MLF1, MMRN1, MSLN, MT1E, MTMR11, MUC5B, MYBPC1, MYH3, MYH8, MYL1,
MYL2, MYL6B, NAA15, NFKBIB, NLRP2, NMT2, NNMT, NOTCH2, NRGN, OAZ2, ODC1, PAWR, PDIA3, PDLIM5, PEX6, PGRMC2, PHYH, PKIA, PLA2G2A, PLAAT3, PLAC8, PLBD1, PLK1, PNMA2, PPBP,
PRL, PRSS3, PSIP1, PTGES, PTGS2, PTP4A1, PTP4A2, PTX3, RAD23B, RAPGEF2, RBM8A, RBP1, RELB, RUVBL1, S100A10, SDF2L1, SGK1, SLC17A3, SLC25A24, SLC26A3, SLC35F2, SLC38A1, SLC3A2, SLC4A4, SLC7A11,
SLC7A5, SOX11, SOX9, SPCS3, SPTSSA, SQLE, SRGN, SST, STAU2, STC2, TAF15, TAGLN2, TBCE, TFPI, TGM3, TMEM70, TMSB15A, TNFRSF17, TNIP1, TNNC2, TNNI1, TNNT1, TOR3A, TPO, TRAPPC3,
TSHR, TSPAN4, TSPAN5, TSPAN8, TTN, U2AF1, UCHL1, VCAM1, VIM, VPS28, WASHC5, WIPF1, YME1L1, ZG16

Gene set: Vigabatrin
